# GSE216043 7 V 9 CISPLATIN HUMAN

Organism: Homo sapiens
Source: Enrichr library RummaGEO DrugPerturbations 2025
Set type: genes differentially expressed after treatment with a drug or compound
Resource: https://rummageo.com/

Up-regulated or higher (1321):
KAT7, DCP1B, GASK1A, RPF1, CYB5A, SLC4A3, KPNA6, LPAR1, PODNL1, CCDC15, PLEKHG4B, SNN, SLC13A1, DRC11, GADD45B, ASB9, PARP14, PTGR1, SLC52A1, PDZD4, NDN, SNCB, RBP1, PLAAT5, DMBX1,
FETUB, NKX2-5, FSTL1, ETV5, NSD1, GPAT3, ZRANB2, SLC7A10, ATP6V1E2, CDIP1, HOXA1, RNASET2, PAQR5, BRD7, BARX1, CDH2, APAF1, TMEM40, DSCAML1, TLL2, GRB14, RTL5, GUCA1ANB-GUCA1A, MAPK8IP1, FXYD6-FXYD2,
SHISAL1, MYH11, CBX5, HAP1, ETV4, SLC6A17, CDC6, UTF1, CDKL5, RHBDD1, IGDCC3, RBP7, ZNF91, COL13A1, NUDT11, PDGFRB, WSCD1, WASF3, MAGED4B, BMP4, IFT57, GABRQ, AK3, CLSTN1, GABRA5,
TBC1D16, PLEKHG5, CDC50B, IGFBP4, SFRP1, COL23A1, AFAP1L2, WIPF3, GBGT1, PGBD5, NHLH2, PCDH17, UBXN11, POU5F1, TRIM14, GAREM2, NES, ARL10, FIMP1, BICD1, MROH6, EXOSC9, ARMCX4, SCG3, DHCR24,
BIRC7, SCN4A, GNG11, RRAGC, INPP5D, GPX3, CLU, PTH1R, FGF18, SRSF12, CACNB4, NSG1, ELAVL2, H2AC4, GPRIN2, EML1, EMC10, BCL7A, RFLNB, SETD5, PTPRD, RIC3, PTPN7, WNT5B, TOX3,
PLEKHO1, ZCCHC17, CABP1, ARHGAP30, EIF3A, HOXD13, PROCR, DBN1, BBS9, CSPG4, RGS4, PRAP1, P4HTM, IVD, CASZ1, MIXL1, SIX1, ZFP82, CD200, EFNB3, ECI2, EP400, COL18A1, HOXC4, POMC,
WDR3, POTEF, HAPLN4, NOS1AP, CRIPTO, RNASE12, FABP3, PRR29, ZNF726, MSN, HERC2, PHF21B, MAGEB2, GGT1, CXCR2, MAPK13, ELOVL4, FGF13, KCNQ2, OPRD1, MLXIP, BEND4, ASCL1, GPR27, FOXD1,
NPTX2, NGFR, SHFL, BRSK2, SMAD3, SRRM1, VSNL1, MYO1D, PREX1, GPC4, ANKRD1, PDLIM3, FBXO16, FAM110B, ITK, ADAMTS2, HSP90AB1, SLC5A3, SPRY4, ZNF512, FGD5, KCNH8, EPHB2, SLC2A6, CYP1A1,
AKAP12, IL32, HDAC7, HOXA7, RSKR, HACD1, AP2B1, SP5, TRO, MOGAT3, GNAI2, PLSCR4, SPEG, PELI2, RAVER2, SLC35E4, MAP3K21, LLGL1, TTC39C, TLCD5, MAD2L2, ZYG11A, TRIM44, P2RY1, PHGDH,
ZNF483, HLA-A, SRSF11, VRTN, TRAF5, RCAN2, ASRGL1, RND2, TLR3, CLDN19, LGI2, THRA, C1QTNF1, MYEF2, H2BC1, PPP1R1A, DFFA, STK33, REEP2, PHLDA3, KIF5C, MFSD2A, GPRC5B, LAMC3, ARL17B,
CXXC4, TLR6, CD81, NMU, TM4SF19, NMNAT3, CHRFAM7A, NRIP3, EMB, CACNA2D2, SPATA13, MNS1, LGR6, RUNX1T1, PIAS2, ADAMTS12, KCNN1, GPR55, MICA, BMP7, TCEA3, KRT17, RPH3A, SP140, TRIM2,
DTNB, MIER1, POU5F1B, TERF1, ALCAM, NEXN, OLFM1, DUSP4, PRTFDC1, CLSTN2, DNAI3, TENM4, CBR1, BCL11A, WNK3, ATP9A, LOXHD1, DHRS4, TP53I11, C1RL, PLCG1, MAST4, RNASE1, HNMT, MCAM,
THSD4, EGFLAM, HPGD, EDARADD, BRINP1, DNAI7, PTPN12, ALDH2, APBB1, C1R, GNG4, CCNJL, PALS2, ZNF329, KIRREL1, ALX4, BBC3, DDAH1, CDCA7L, HIPK1, SLC10A4, ZDHHC9, FAHD2B, AACS, RAI1,
RBP4, IRAG1, OSBPL5, ANXA3, ZIC3, POGLUT2, AKR1C1, KLHL4, KITLG, DCLK1, ENPP2, GGCT, STAC, CCDC107, KIAA0930, TOMM7, PXDN, GABARAPL1, SRARP, CUEDC1, KLK13, ATXN1, PGPEP1, ARSL, GRID1,
NRG2, ZNF608, SIMC1, BCAN, STAC2, TSTD1, B3GALT5, YBX3, CAMK2N1, KRT86, HMGA2, EPHX3, ZNF84, FGF4, GABRP, FGF1, EDA, AREG, THY1, EDIL3, ECE1, ITPKB, ADAMTS8, SHF, TMEM220,
HOXA13, MYOZ3, SNX21, SOX2, BCL2L14, ZNF208, IGF2, PHLDA1, IRAG2, CCND2, TRH, TEX30, CDK12, PRELP, SNCAIP, MC2R, GATA5, KIF1A, AHNAK2, DPYSL3, PM20D2, SERPINE2, PTK7, YBX2, ZNF718,
KDM5A, ZNF121, C1QTNF2, HOXB3, TMEM51, TMEM120B, ANO4, FJX1, CAV2, ZNF488, ACCS, VCAN, ZNF175, FLCN, MARVELD3, PRKCB, VIM, PTPRN, MAP3K13, UBN2, CACNB1, PDGFA, KCNA5, XKR6, PPP1R16B,
CIMAP3, SH3RF2, USP11, TRPC5, NRP2, ANKRD18A, ARC, ZNF676, ELFN1, FAM222B, LZTS3, DCDC2, ZNF334, LYAR, TUBB2B, SALL2, RHOQ, TSPAN11, MBOAT1, MDK, NUAK1, KANK2, SOX9, FLRT3, STOM,
KLC3, GSR, LYPD1, TSPAN2, PTPN13, SLC38A1, B4GALT5, NLGN1, ZNF423, AMIGO2, NKX1-2, EHHADH, RTP1, FANCD2, LITAF, OLFML2A, KCNS3, SSC4D, CCDC28B, RASGEF1A, SYT13, STAB1, RGS5, PLP1, C14orf132,
LYNX1, ATP1A2, SLC6A6, HHIPL1, CEP85L, IRX3, ZFP57, DKK3, SUSD2, ZIC5, EPS8L2, GLI2, GSPT2, BLVRA, VEGFB, LUZP2, SPOCK2, MUC12, GJD3, ZNF729, KIFBP, FCGBP, NCF2, OR2A7, RBPMS2,
JPH3, ZNF66, PABPC4L, DYNC1H1, TSC22D3, IFT54, RUNX3, COL7A1, PRSS12, GPRC5C, GRIP2, GPR3, PADI4, L1CAM, AS3MT, PTAFR, CCDC136, INA, SCARA5, SDC2, S1PR3, RYR2, CTTNBP2NL, MTF2, CDH15,
ZNF570, BEND5, METAP1, ZNF827, CPXM1, FKBP1B, IFIT2, PRPH2, INKA2, EPDR1, PRKAA2, PLCL2, HOXA10, CAVIN3, NETO2, CLIP2, CDKN1C, KDR, SCRN1, SCARB1, HOMER3, TREML1, CNNM1, GPR173, ITPR2,
CHST15, ERVMER34-1, RSPH10B2, SERPINB5, CAVIN1, TAFA5, TSPAN18, CDH26, LINGO1, TSHZ2, ZC3HAV1, PAPPA, PRPF38B, RRM2B, NRK, IGF2BP2, MYO3A, ARRDC2, SH2B3, HOXD1, TCL1B, NOTCH3, TMEM47, GPSM1, GNG2,
SLC4A1AP, NIBAN1, PLAU, ZNF426, ARMCX3, TMEM229B, ERICH5, IDH3A, SCN4B, SULF2, KIF1C, PARM1, UACA, SMARCE1, L1TD1, JUN, ANO5, AIFM2, ZNF502, EPHB6, FAM184A, TNFRSF1B, PEA15, CGNL1, ZFYVE9,
HOXA3, ZNF93, KYAT1, PGGHG, CACNA2D1, FOXL2, FBXO17, SEPTIN3, RSBN1, RAPGEF3, LEF1, PHACTR4, ARAP3, MAGEH1, LDOC1, ZNF585A, PARVG, SLC16A2, PVR, CCNJ, ST8SIA3, ZNF135, HSPA4, ZNF354C, DNAH8,
PCYT1B, ELAPOR1, EPB41, NACAD, APBA2, NXN, MAGED4, MYH16, SYAP1, AUTS2, IFT56, PGAP6, WDR55, IRS1, SH2D4A, ARL4A, ENO2, KCNC4, FAM171A1, WNT3, ETV1, MLF1, HLA-DRB3, HS3ST3A1, MICOS10-NBL1,
AK4, MAP1B, CLDN1, NOTCH4, GPR20, PODXL, DNAJC15, GDAP1L1, IFIT3, NR5A2, SLITRK4, GPC3, FZD2, STK39, TMT1B, ZNF609, PREX2, UCP2, UPF3B, NCAN, CHST9, PDE9A, DTX3, SNCG, RPRM,
C4B, HEY2, C19orf84, CERS1, TDRD5, GLIPR1L1, PHLDA2, LFNG, PSD3, CISD3, KATNAL2, DCLK3, HOGA1, TAX1BP1, CXCL14, TMEM8B, KCNJ12, SERPINE1, IFIT5, UPP1, ARHGAP4, ZNF667, ZNF197, HOXA9, SLCO1C1,
PRKAR2B, PGM2L1, FAM107B, LRFN5, ADA, NREP, APOBEC3C, TUB, COL17A1, UCHL1, CLSPN, CHD6, SYN2, EOMES, CD24, SYT14, MICAL3, TMEM35A, NT5DC2, TMTC1, SMIM29, SARS1, RERE, IRS2, ZNF625,
PTP4A3, SHMT2, PARP12, PMEPA1, PTPRZ1, PCDH10, NKD1, TNFRSF10D, TLR2, ANK1, ADCYAP1R1, TNFRSF10A, PDHA1, NANOGNB, LYPD6, FXYD2, NLE1, SYTL2, ZNFX1, FAIM2, AJAP1, BIVM, SMIM10, ZNF518B, TRIM63,
DUSP6, ZNF620, LMCD1, GNGT2, LDLRAD1, FXYD3, NTS, F8A1, SALL1, CALB1, RAB3B, CLDN10, SLC7A1, SPINK5, RASSF3, BOK, DYNLT4, ZNF829, MAB21L4, HECW1, RPL13A, RDM1, ZNF550, NQO1, SPAG8,
GALP, MMP24, MUC4, PCDHAC2, ITIH5, SLC4A11, GSDMD, DMRTA1, PARP11, ZNF106, GABRB3, RNF183, ELFN2, ID4, ITM2A, ZNF404, ATOH8, VCL, EPHB1, FLII, BCAT1, MPP2, BCKDK, C5AR1, PLEKHB2,
ELAVL3, ZNF134, ETS1, DEPTOR, TCEA1, RPAP3, SACS, SLC6A8, TBKBP1, GLT1D1, LHX1, SMIM18, BGN, CREB5, RIBC2, KIF1B, CYP1B1, FNDC5, SMIM24, STAT3, EHD1, RBBP4, SLC16A1, MELTF, KHDC3L,
JMJD1C, CHST6, CACNG8, RFTN1, CAPRIN2, SVEP1, IL11, TIMP3, PORCN, RASA3, DRD1, MPP3, SLC17A9, SYT6, GDF3, RPL26, CHRNA3, MMP24OS, KCNG1, NANOGP8, BCL3, COL6A1, TMEM232, PRIMA1, CELF2,
FAM114A1, CPE, HOXA11, SERBP1, HSPA12A, TTC22, DLK1, CHST11, ERLN, TRIML2, LGALS7B, NANOG, ZNF462, RAB42, SHC2, NME4, PPP1R26, HDAC9, MSGN1, PIK3AP1, SSUH2, ABCG1, KPNB1, SYT17, NMT2,
SLC47A1, SMIM10L2B, SCAMP5, SORBS1, SBK1, HLA-C, DDX56, GLI3, SLCO3A1, CA8, PROC, RASSF4, ZNF22, TMEFF2, IFI16, VASH2, PRKCQ, CD82, CD44, SLFN12, EPHX2, DNAJB1, KAZN, SEPTIN4, BACE2,
TOX2, HYCC1, ALDH1A3, MLLT11, DST, JAG1, KIF7, MACROH2A2, DDX52, SLC19A3, DUSP8, GPT2, SPOCK1, MBD4, GPRC5A, ZMAT3, ZIK1, JAKMIP3, ATP12A, RSRC2, RRP12, RRAD, TRIM61, NAP1L2, TRIM25,
PAPSS2, NOPCHAP1, ZNF257, GPX2, ZNF711, TCF7L2, KRT81, UST, MAN1C1, SLC25A46, TMEM38A, RARRES2, SORL1, S100A3, PRDM1, CERS6, ZNF649, SNRPN, STAT5A, PLPP5, ZSCAN18, GSG1L, MTCL1, RAPGEF5, MAP7D2,
TMEM132B, SLCO4C1, NHSL2, TAC3, LRRK1, BTN2A2, UGT3A2, LUZP1, GJA1, SYN3, TET1, CPXM2, LASP1NB, GLG1, RET, NEFH, KLHDC8B, LRP8, PMAIP1, MIEN1, SYN1, TXLNG, CORIN, COL6A2, RADIL,
SLC22A2, AKAP13, H4C15, OLFML3, NEFM, SULT1A2, CXADR, CTHRC1, ADAMTS7, JPH1, MLEC, CCN2, KCNN3, TEX15, ZNF618, OXCT1, HHIPL2, PPP2R2C, RAB39B, CD79B, USP48, MAP1LC3A, TUBB2A, TIMP4, SGK1,
RGPD6, SFRP2, SPINK2, HDX, SPATA16, NMT1, HLA-DRB1, ZNF35, CSF1, PCDHB5, INPP1, JARID2, PNMA8B, ITM2C, SLC2A3, WIPI2, TBL1X, CSDE1, ISLR, PDE4C, STK17A, SESN3, STOX2, BDKRB2, CLCN4,
METAP2, HR, ARMH4, FBXL18, TFPI2, BACE1, NODAL, P3H3, INTU, NDRG4, SPIRE1, SMARCA1, KPNA4, CCDC3, CHST1, NNMT, PGA3, LRRN1, WWP1, FBLIM1, TGM2, H2AC11, ABCB6, LRCH2, PCLO,
SCNN1A, FBXO44, DPPA4, FAM162B, IGFBP6, PELP1, LHFPL3, LHX8, TMEM108, MARCKS, ZNF98, SYT2, HVCN1, USP53, NCBP3, GAP43, C5orf63, DDHD1, BTBD19, TRDN, ADAM23, LOC102724560, CSE1L, ADA2, CKAP4,
DECR1, FABP5, UNC45B, ARHGAP23, ZSWIM6, ITGA2, DNMT1, SEMA3B, EPPK1, MEGF6, LYL1, LPAR3, ATCAY, ZNF486, ENPP1, DNM1L, PTMA, BCAS4, BCL11B, ZSCAN10, GGT5, SEPTIN5, SPAG7, RGS2, MASP1,
HLA-DPA1, HSD17B3, XPC, COL20A1, ZNF605, RPL23, PMP22, CD83, ZNF682, HOXB13, ELOVL5, CCDC60, TMEM131L, USP51, SYTL4, DDX27, PLAC9, GOLGA8R, HDGFL3, DIAPH2, IFFO1, DPYSL4, ZNF549, MT1G, ACAD11,
SYK, S1PR5, ALOX12, KCND2, ORAI2, TSPAN33, DGKD, STAT5B, MRI1, ARSI, ZNF732, SLC7A3, IQGAP2, NID1, GLTP, PLCB4, RPL39L, PAQR6, TP53INP2, ADCY1, CNN1, CMKLR1, USP44, KIAA0040, PLD4,
RIPPLY3, TIMP1, ALDOC, GARIN1B, SLC6A11, ASTN2, CXCL12, LIMD2, VENTX, FNDC4, ABI3, CLSTN3, ANXA6, DRAXIN, POU3F1, CHGB, FZD9, PDLIM4, HBEGF, UGCG, TBCA, CDCP1, MFGE8, SYNGR1, HELZ2,
MUCL3, CDHR1, RBM20, SLC13A5, SLC29A4, INHBA, IGLON5, SLC16A9, LIMK1, CASC3, BEX2, H1-3, LRP3, EGLN3, GAL3ST3, CTBP2, ZRSR2, CCDC172, TOB1, SV2A, ANO2, MYOCD, FYN, PCDHB16, SLC4A7,
LAPTM5, DGCR6L, SHC3, POU2F2, ZNF286A, IL6R, RNF216, PCDHA12, PLEKHA5, FLNC, RND3, MMP2, KCNK15, SEZ6L2, PLAAT3, DENND2B, DSC3, FOSL1, HOXD11, MAOA, TCF7, CCDC80, FGF19, HRH2, RHBDL3,
FBXO2, PRDM14, PDPN, ZNF300, ZNF560, AIRE, CRCP, CECR2, AKIRIN1, POLE4, ATP1B2, KCNK1, LARP6, TRNP1, UNC5B, MAPRE2, ABLIM1, AIPL1, KCNK6, TRIB2, DDX24, TMEM98, LACC1, PLAT, CLCA2,
ARL4D, FDXR, IFNLR1, KLF7, SPRY1, MIMS2, IFT122, GAS7, PRELID2, TPM2, ADD2, GNPDA1, SOST, ARMCX2, ENPP5, IL17RD, EPHA4, FAXDC2, GABBR1, APOBEC3H, HHLA1, ERC2, NECAB1, APOBEC3F, CXXC1,
PCDHB12, INPP5F, IDS, FGD4, CD177, NEFL, SMARCC1, SLFN13, COL4A5, PRKAB2, NDRG2, NFAM1, MACF1, DUOXA1, TPSG1, TCOF1, ALDH3A2, ZNF234, LRRC4B, GCLM, CIB2, TXNIP, NCS1, ALPL, MID2,
HOMER2, TRPV4, PCNX2, ZNF844, PLK3, PPP1R1B, TTF2, RPL32, MAN1A1, ZNF793, WARS1, SPARC, RPL15, PALD1, DNTTIP2, SPTBN1, BRD4, SLC48A1, DNAAF3, PANX2, CERK

Down-regulated or lower (1016):
AASDHPPT, ABCA2, ABHD17A, ABHD17C, ABHD5, ACER3, ACKR2, ACOX1, ACTR3, ACTR6, ACY1, ADAM8, ADAM9, ADAMTS3, ADAP2, ADD1, ADGRG1, ADI1, ADIPOR2, AEBP2, AFAP1L1, AGA, AGAP1, AGGF1, AGPAT5,
AIF1, AIF1L, AIG1, AK7, AKR1B1, AKT1, ALAD, ALDH5A1, ALG11, ALG5, ALG9, ALKBH2, ALPG, AMOTL2, ANAPC13, ANKFN1, ANKRD49, ANKRD6, ANP32A, ANP32B, ANPEP, ANTKMT, ANXA8L1, APBB1IP, APLP2,
APOBR, APOD, APOL4, APRT, ARF4, ARHGAP10, ARHGAP18, ARHGAP28, ARHGEF17, ARID3A, ARL11, ARL6IP1, ARL6IP5, ARMC8, ARPC1B, ARPC5, ARRDC1, ASAP1, ASCL2, ATAD2, ATF6, ATMIN, ATP11C, ATP1B3, ATP5F1E,
ATP6V1A, ATP6V1B1, ATP6V1B2, ATP6V1C2, ATP7B, ATP8B1, B2M, B3GALT6, B3GNT5, B4GALT1, BAD, BAG1, BATF, BAZ1A, BCAT2, BHLHE41, BIN2, BKGD, BORA, BRCA2, BRME1, BTG1, BUB1B-PAK6, BZW1, C11orf52,
C14orf180, C18orf32, C1GALT1C1, C1orf105, C1orf198, C1orf21, C1orf56, C22orf39, C2orf72, C2orf76, C6orf52, C6orf89, C8G, C8orf82, C9orf40, CA12, CAB39L, CALM1, CAND1, CAPN12, CARD18, CARHSP1, CASKIN2, CASP14, CCBE1,
CCDC125, CCDC169-SOHLH2, CCDC59, CCDC88C, CCKBR, CCNB1, CCND3, CCNG2, CCNI, CCNO, CCT2, CCT5, CD151, CD164, CD320, CD47, CD55, CD99, CDC42EP3, CDCA7, CDK7, CDKN1B, CDKN2A, CDKN2C, CEBPA,
CEBPD, CELSR1, CENPB, CENPE, CEP85, CFAP68, CFAP97, CFL2, CHCHD1, CHCHD10, CHCHD7, CHD7, CHEK2, CHGA, CHML, CHMP1B, CHMP2B, CHRAC1, CHRM5, CISD2, CITED2, CKAP2, CKLF, CLDN4, CLIC3,
CLMP, CLNS1A, CLPTM1L, CMPK1, CMTM4, CMTM8, CNDP2, CNGB1, CNOT2, CNOT7, CNRIP1, COL21A1, COL4A2, COL5A2, COL9A3, COLEC11, COLEC12, COMMD3, COMMD3-BMI1, COMMD6, CORO1B, CORO2A, COX20, COX5B, CPM,
CPZ, CRACDL, CRELD1, CRTC3, CRYBA2, CRYBG2, CRYL1, CSAG1, CSAG2, CSAG3, CSF1R, CSTB, CTAGE1, CTDSPL, CTNND1, CTSC, CTSF, CTSH, CTSV, CTTNBP2, CUL4A, CUL4B, CXorf49B, CYP11A1, CYP19A1,
CYP39A1, CYP3A7-CYP3A51P, CYRIA, CYRIB, DAB2, DAG1, DCAF6, DCTD, DCUN1D5, DDIT4L, DDX3Y, DEGS2, DENND1A, DERL1, DESI2, DHFR, DHRS12, DHX34, DIRAS3, DIS3, DLAT, DLC1, DLEC1, DLX3, DLX4,
DLX5, DLX6, DMRTA2, DNAAF11, DNAJC25-GNG10, DNASE1L1, DNMT3L, DNPEP, DOCK9, DPEP2, DPF3, DPM2, DPM3, DSC3, DSG2, DSTN, DTD1, DUT, DYNLL2, DYNLT3, E2F1, E2F2, EBPL, EDNRB, EEF1B2,
EFNA1, EGFR, EIF1AY, EIF4G2, EIF5AL1, ELAC1, ELOVL6, EML5, EMP2, ENG, EPB41L3, EPS8, EPX, ERAP1, ERC2, ERLIN2, ERMARD, ERVV-1, ERVW-1, ESD, ESYT2, ETFA, ETS2, EVI5L, EVL,
EXOSC8, EXPH5, EZH2, F11R, FAABTP, FAM120A, FAM174C, FAM199X, FAM76B, FAM78A, FAM89A, FAM90A1, FBLN1, FBRS, FBXL16, FBXL3, FBXO25, FBXO4, FBXO41, FBXO5, FBXO8, FBXO9, FBXW5, FCGR1A, FDFT1,
FDX1, FERMT1, FEZ2, FHL2, FIGN, FLVCR2, FNDC10, FNIP2, FOLR2, FOSL2, FOXG1, FOXRED2, FRAS1, FREM2, FRRS1, FRS2, FSTL3, FTCDNL1, FTH1, FUCA2, FUT8, FYB1, FZD6, FZR1, G2E3,
GAB2, GABRA3, GABRE, GALNT1, GALNT11, GALNT3, GAS2, GAS2L3, GAS6, GATA2, GATA3, GATA6, GCA, GCM1, GCSH, GDPD2, GGTA1, GJA5, GLB1, GLDC, GLYAT, GM2A, GNAS, GNB4, GNS,
GON7, GPAA1, GPCPD1, GPD2, GPR180, GPR37, GPX4, GRAMD1C, GRAMD2A, GREB1L, GRHL1, GRTP1, GSE1, GTF2F2, GTF3A, GTSF1, GUCY1A2, GUK1, GULP1, H1-0, H2AC21, H2AX, H3-3B, H3C7, HACD2,
HADH, HAVCR1, HBB, HDGF, HEMK2, HEPHL1, HERC3, HERPUD1, HEY1, HGSNAT, HIC2, HLA-DRB3, HMGA1, HMGB2, HMGN4, HMMR, HNRNPC, HOMEZ, HOOK1, HOOK2, HOXB4, HOXC13, HOXC6, HPDL, HPS1,
HPSE2, HRNR, HS3ST3B1, HSD11B2, HSD17B4, HSPD1, HSPE1, HSPH1, HTATIP2, HTRA4, ICMT, IDH2, IKZF2, IL17D, IL36RN, IL6ST, IMMP2L, IMPA2, INF2, ING3, INSIG1, INSL4, INTS6, IQCB1, IRAK4,
IRX2, IRX4, ISM2, ISOC1, ITGA5, ITGA6, ITGB4, ITGB5, JAG2, JRKL, JTB, JUP, KANK4, KANTR, KAT14, KBTBD3, KBTBD7, KCNH5, KCNJ13, KCTD12, KDM5D, KHDC1L, KIF20B, KLF2, KLHL2,
KRR1, KRT19, LAMA1, LAMA5, LAMB1, LAMP2, LARGE2, LCNL1, LCORL, LGALS12, LGALS16, LHFPL3, LHFPL6, LHX4, LIFR, LIMA1, LLPH, LMBRD1, LMBRD2, LMO4, LNPK, LPCAT1, LPCAT2, LRATD1, LRP2,
LRPAP1, LRRC1, LRRC58, LRRC61, LRRC63, LRRFIP1, LSM8, LTBP1, LY6E, LY6G6C, LY6L, LYN, LYPD2, MACIR, MACROH2A1, MAGEA12, MAGEA2, MAGEA3, MAGEA6, MAGEA8, MAL2, MAN1B1, MAN2A1, MAPK3, MARCHF6,
MBLAC2, MBNL3, MCM6, MCUB, MED12L, MED4, MEST, MFAP5, MFSD6, MGAT4A, MGLL, MGST3, MICOS13, MITF, MLYCD, MMP19, MNX1, MOB3B, MON1B, MON2, MORC4, MORF4L2, MPO, MPP7, MPPE1,
MPZL1, MRFAP1, MRPL3, MRPS21, MSLN, MSX2, MTMR1, MTMR2, MTMR6, MTUS1, MTUS2, MUC1, MUC15, MUSK, MXRA7, MXRA8, MYCBP2, MYH9, MYL11, MYL12B, MYO5B, MYO7A, MYOD1, MYRIP, MYZAP,
MZT1, MZT2B, N4BP2L2, NAA50, NAB1, NADK2, NAGK, NAP1L1, NAPRT, NAV1, NBPF1, NBPF10, NBPF14, NBPF15, NBPF20, NBPF6, NBPF8, NCAM1, NDC80, NDFIP2, NDUFA5, NDUFA6, NDUFAF3, NDUFB4, NDUFB5,
NDUFV3, NEURL1, NEURL3, NFE2L3, NHERF1, NHLRC3, NKAPD1, NKD2, NLRP2B, NLRP4, NMRAL1, NMRK1, NNT, NPC2, NPIPA2, NPIPA3, NPIPB6, NPNT, NPRL3, NR2F1, NR2F2, NR4A2, NR6A1, NRIP1, NUCB2,
NUDCD2, NUDT7, NUDT8, NUFIP1, NUP107, NXPH3, OAZ1, OBI1, ODAM, OLR1, OPN3, OR8A1, OSBPL10, OSBPL11, OSTF1, OVOL2, PAGE4, PAIP1, PAPOLA, PAQR8, PARD3B, PARD6A, PARP8, PAWR, PCLAF,
PDCD6, PDCD6IP, PDE12, PDE4DIP, PEBP1, PET117, PFKL, PGCKA1, PGF, PGP, PHF13, PHPT1, PICALM, PIEZO1, PIGF, PIKFYVE, PKIA, PKIB, PLA2G2F, PLEK2, PLEKHA6, PLEKHA7, PLIN4, PMEL, PMS2,
PNPLA8, PNPO, POMP, POPDC3, POTEE, POTEI, PPA2, PPARG, PPFIA3, PPP1CB, PPP1R12A, PPP1R3B, PPP1R9B, PPP2R5A, PPP3CA, PRAME, PRC1, PRIMPOL, PRKAR1A, PROSER1, PRSS16, PRSS8, PSCA, PSD4, PSMD5,
PSMG1, PTER, PTGDS, PTGR3, PTK2B, PTN, PTPN18, PTPN3, PUS7L, PWWP2B, PXDC1, PXMP4, PYCR1, PYCR3, QKI, QNG1, RAB11FIP4, RAB14, RAB25, RAB2A, RAB33B, RAB3IP, RAB40B, RAB6A, RABL6,
RAD21, RAD23B, RAP1B, RASGRF1, RASSF2, RASSF7, RB1, RBBP8NL, RBM26, RBM3, RBM47, RBX1, RDX, REEP1, REEP5, RELL1, RER1, RERG, RETREG1, RFC3, RFK, RHOU, RIN3, RIOX2, RMI1,
RNASEH2B, RNASEH2C, RNF128, RNPEPL1, ROPN1L, RPL15, RPL21, RPS4Y1, RRM2, RRP7A, RTN4, RXRA, S100A10, S100P, SAPCD2, SATB1, SAXO6, SCAPER, SCD, SCUBE3, SDHA, SEC11A, SEC14L4, SELENOH, SEPHS2,
SEPTIN14, SERF2, SERPINB1, SERPINB9, SERPINC1, SERTAD4, SET, SETBP1, SGO2, SGPP1, SH3BP5, SH3GL1, SH3GL3, SH3GLB2, SH3KBP1, SHISA5, SKA2, SKOR1, SLAIN1, SLC12A3, SLC12A9, SLC16A3, SLC20A2, SLC25A1, SLC25A21,
SLC25A23, SLC25A36, SLC25A37, SLC25A38, SLC27A6, SLC28A3, SLC29A1, SLC29A3, SLC33A2, SLC35A1, SLC35B3, SLC35C1, SLC35E2B, SLC35E3, SLC38A1, SLC38A10, SLC38A3, SLC39A4, SLC39A8, SLC44A2, SLC49A4, SLC66A2, SLC6A15, SLC6A19, SLC7A2,
SLC7A4, SLC7A7, SLCO4A1, SLN, SMAP1, SMARCA2, SMDT1, SMIM1, SMIM14, SMIM19, SMPDL3A, SNRNP25, SNX14, SNX18, SNX4, SNX5, SOCS6, SORD, SOX12, SP8, SPART, SPCS3, SPINT2, SPOP, SPRYD7,
SQLE, SRD5A3, SRSF2, SRSF5, SRSF8, SSR4, ST3GAL1, ST3GAL6, STAG3, STARD10, STAT6, STC2, STEAP1, STXBP1, STYXL2, SUCLG2, SUGT1, SUN2, SVIP, TACC1, TAF12, TAF1D, TANC2, TAOK3, TBC1D4,
TBC1D5, TBX18, TBX2, TCAF1, TCEAL1, TCEAL4, TCEAL9, TCF7L2, TCFL5, TEAD3, TEF, TENM3, TENT4A, TET2, TET3, TFAP2A, TFDP1, TFDP2, TFEB, TFF1, TGFBR2, THAP2, THAP7, THEM6, THOC7,
THRB, THSD7A, THUMPD2, TIMM8B, TIMMDC1, TIMP2, TINCR, TKTL1, TMBIM4, TMCC3, TMCO1, TMED10, TMEM106C, TMEM139, TMEM164, TMEM18, TMEM185B, TMEM191B, TMEM191C, TMEM45B, TMEM54, TMEM59, TMEM62, TMEM94, TMLHE,
TMPRSS13, TMPRSS4, TMSB10, TMTC4, TNFSF10, TNIK, TNNI2, TNNT3, TOX4, TPD52L1, TPGS2, TPM1, TPT1, TRABD2A, TRERF1, TRIM13, TRIM4, TRIM5, TRIM6-TRIM34, TRIM9, TRIML1, TRIOBP, TRPM2, TSC22D1, TSHZ1,
TSPAN14, TSPAN15, TSPAN4, TSPAN5, TTC9, UBE2E2, UBE2J1, UBL3, UBL4A, UCHL3, UFM1, UMPS, UPK2, UQCR11, UQCRFS1, USP9Y, UTY, UXT, VAMP8, VGLL1, VGLL3, VPS28, VPS29, VPS36, VPS37B,
VPS4B, VSIG2, VWA1, WDR45, WDR76, WDR89, WNT11, WNT6, WNT7B, WWC1, WWC3, XAGE2, XAGE3, XKR9, XYLT1, YAF2, YAP1, YDJC, YEATS4, YTHDF1, YTHDF2, ZBTB7A, ZC3H13, ZDHHC12, ZDHHC14,
ZDHHC2, ZDHHC24, ZFY, ZHX1, ZMYND11, ZNF148, ZNF165, ZNF280A, ZNF395, ZNF512B, ZNF704, ZNF783, ZNF800, ZNF860, ZNRD2, ZNRF1

Study: GSE216043
